# CPC016 HT29 6H-irinotecan hydrochloride trihydrate-10.0

Organism: Homo sapiens
Source: Enrichr library LINCS L1000 Chem Pert
Set type: genes differentially expressed after treatment with a drug or compound
Resource: https://clue.io/

Up-regulated or higher (5):
- ADSS2 (adenylosuccinate synthase 2)
- GAPDH (glyceraldehyde-3-phosphate dehydrogenase)
- NUBP2 (NUBP iron-sulfur cluster assembly factor 2, cytosolic)
- SATB1 (SATB homeobox 1)
- ZNF821 (zinc finger protein 821)

Down-regulated or lower (21):
ATP5MJ CNOT7 CTTN ASIC2 DAXX CREM MYO10 NPRL2 FBXO11 COL5A1 EHD3 OXCT1 ASB1 RPN1 TLR5 COQ8A FEZ2 HROB PPIL2 GPATCH3 CAPN6
